Gene list: Lumateperone (tosylate)_SW480
Species: Homo sapiens
Database: Harmonizome dataset Tahoe Therapeutics Tahoe 100M Perturbation Atlas
Description: Lumateperone (tosylate) perturbation in SW480 cell line (Tahoe Therapeutics)
Set type: drug perturbation
Association: gene-drug perturbation associations by differential expression of gene following drug perturbation
Measurement: gene expression by RNA-seq

Increased expression (100):
INTS6, NKD1, NFAT5, WWOX, PTMA, HSP90AA1, HNRNPA2B1, HNRNPH1, RAD51B, TNS3, SMURF2, NAV2, SDK1, SFPQ, ITPR2, ACTN1, HDAC4, LMO7, SMAD3, DSPP, CHST11, EXOC4, PRELID2, IMMP2L, MSI2,
NPM1, SLC12A2, GLI3, FHIT, TBL1XR1, CENPF, RRM2, CEMIP, MAN1A1, CTNNB1, MACF1, CSNK1A1, BMP5, YAP1, EZH2, SPTAN1, MYH9, HIVEP2, DDX3X, FYN, MAGI3, LRMDA, PTPN14, RCOR1, ACTN4,
CTNNA1, HNRNPU, NAB1, SAMD4A, ECT2, SPTBN1, CEP112, ENO1, EGFR, PDLIM5, AATF, NCEH1, ASPH, FAT1, CHST15, CEP128, MGAT5, POTEF, HUWE1, PCM1, CADM1, ATXN1, UBR5, TBC1D22A, STT3B,
PRKDC, CTBP2, CPNE1, VCL, SMC4, SYK, TPX2, PPP6R3, EFNB2, USP9X, ZNRF3, EXT1, MYO1D, MCC, AFAP1L2, ASPM, CD44, SORBS1, DYRK1A, RABGEF1, KRT18, ZSWIM6, IGF1R, SMYD3, SIPA1L1

Decreased expression (100):
GAPDH, ROBO2, RPS6, PHLDA1, PABPC1, AKAP12, SERPINE1, EEF2, P4HA1, HMGA1, EIF1, ITGB4, EGR1, GLG1, PERP, SLC5A3, GOLGA4, POLR2A, CDH13, ITGA6, SKAP1, ESYT2, SBF2, SNX9, ZBTB20,
ANO1, TPM4, EEPD1, GARS1, VOPP1, JMJD1C, TMEM41B, PIBF1, SCAF11, CANX, EMP1, IARS1, AVL9, P4HB, TMSB4X, BAZ2A, MORF4L2, ERO1A, ARF4, MON2, SLC38A1, NACA, COG5, RPL32, TXNIP,
MACC1, NKTR, PIK3C2A, NIPSNAP2, FUT8, CCND1, SCD, FTH1, CDCP1, RPL37, ANKRD28, RPS2, RACK1, SINHCAF, NT5C3A, ZFP36L1, PDIA3, TAX1BP1, TMEM123, MATR3, GNAS, LOC112694756, RPL27A, ADNP, ARHGEF12,
RBPJ, RPL30, ANXA2, BIRC6, ACTR2, CAPZA1, GRIK5, FOSL1, CDKAL1, MXD1, UBE2B, RPLP1, HSP90B1, HSPD1, EPB41, RPL5, WASF2, MINDY2, ZNF292, MTHFD1L, CFDP1, RPLP0, RPL39, RPL35, PFN1
